Acetohexamide_HepG2/C3A
Homo sapiens, Harmonizome dataset Tahoe Therapeutics Tahoe 100M Perturbation Atlas

Acetohexamide perturbation in HepG2/C3A cell line (Tahoe Therapeutics)

Set type: drug perturbation
Association: gene-drug perturbation associations by differential expression of gene following drug perturbation
Measurement: gene expression by RNA-seq

Increased expression (100):
- FN1 (fibronectin 1)
- AKAP12 (A-kinase anchoring protein 12)
- ERRFI1 (ERBB receptor feedback inhibitor 1)
- DSPP (dentin sialophosphoprotein)
- PLCB1 (phospholipase C beta 1)
- SPTBN1 (spectrin beta, non-erythrocytic 1)
- RALGAPA2 (Ral GTPase activating protein catalytic subunit alpha 2)
- FNDC3B (fibronectin type III domain containing 3B)
- ELL2 (elongation factor for RNA polymerase II 2)
- SAMD4A (sterile alpha motif domain containing 4A)
- ITGA2 (integrin subunit alpha 2)
- RERE (arginine-glutamic acid dipeptide repeats)
- EHBP1 (EH domain binding protein 1)
- SVIL (supervillin)
- JMJD1C (jumonji domain containing 1C)
- DCBLD2 (discoidin, CUB and LCCL domain containing 2)
- LRMDA (leucine rich melanocyte differentiation associated)
- GBE1 (1,4-alpha-glucan branching enzyme 1)
- PEG3 (paternally expressed 3)
- ROBO1 (roundabout guidance receptor 1)
- ASPH (aspartate beta-hydroxylase)
- PLOD2 (procollagen-lysine,2-oxoglutarate 5-dioxygenase 2)
- RUNX1 (RUNX family transcription factor 1)
- TNS1 (tensin 1)
- MYH9 (myosin heavy chain 9)
- AFDN (afadin, adherens junction formation factor)
- LRRTM4 (leucine rich repeat transmembrane neuronal 4)
- PTTG1IP (PTTG1 interacting protein)
- HIVEP2 (HIVEP zinc finger 2)
- NKD1 (NKD inhibitor of Wnt signaling pathway 1)
- H1-0 (H1.0 linker histone)
- ATXN1 (ataxin 1)
- MAGI2 (membrane associated guanylate kinase, WW and PDZ domain containing 2)
- SORL1 (sortilin related receptor 1)
- VPS54 (VPS54 subunit of GARP complex)
- MDM2 (MDM2 proto-oncogene)
- MAML2 (mastermind like transcriptional coactivator 2)
- HSP90B1 (heat shock protein 90 beta family member 1)
- DOCK5 (dedicator of cytokinesis 5)
- SMAD3 (SMAD family member 3)
- DST (dystonin)
- EIF3A (eukaryotic translation initiation factor 3 subunit A)
- GSE1 (Gse1 coiled-coil protein)
- FRMD5 (FERM domain containing 5)
- MAN1A1 (mannosidase alpha class 1A member 1)
- DLC1 (DLC1 Rho GTPase activating protein)
- ANO6 (anoctamin 6)
- VCL (vinculin)
- AGAP1 (ArfGAP with GTPase domain, ankyrin repeat and PH domain 1)
- ARHGAP9 (Rho GTPase activating protein 9)
- ZMYND8 (zinc finger MYND-type containing 8)
- TGFBR2 (transforming growth factor beta receptor 2)
- KIAA1217 (KIAA1217)
- SESTD1 (SEC14 and spectrin domain containing 1)
- FTH1 (ferritin heavy chain 1)
- SOX5 (SRY-box transcription factor 5)
- ACSL4 (acyl-CoA synthetase long chain family member 4)
- NRIP1 (nuclear receptor interacting protein 1)
- HSPA5 (heat shock protein family A (Hsp70) member 5)
- PTP4A1 (protein tyrosine phosphatase 4A1)
- GPAM (glycerol-3-phosphate acyltransferase, mitochondrial)
- TAS2R14 (taste 2 receptor member 14)
- FAT1 (FAT atypical cadherin 1)
- NGLY1 (N-glycanase 1)
- RBM39 (RNA binding motif protein 39)
- OSMR (oncostatin M receptor)
- DOCK4 (dedicator of cytokinesis 4)
- KDM3A (lysine demethylase 3A)
- PTPRM (protein tyrosine phosphatase receptor type M)
- WWC2 (WW and C2 domain containing 2)
- LMCD1 (LIM and cysteine rich domains 1)
- TRIO (trio Rho guanine nucleotide exchange factor)
- PRAG1 (PEAK1 related, kinase-activating pseudokinase 1)
- EEF1A1 (eukaryotic translation elongation factor 1 alpha 1)
- ARFGEF3 (ARFGEF family member 3)
- ITGB1 (integrin subunit beta 1)
- ZMIZ1 (zinc finger MIZ-type containing 1)
- TBC1D8 (TBC1 domain family member 8)
- NEDD9 (neural precursor cell expressed, developmentally down-regulated 9)
- AFF1 (ALF transcription elongation factor 1)
- KIZ (kizuna centrosomal protein)
- UACA (uveal autoantigen with coiled-coil domains and ankyrin repeats)
- EIF4B (eukaryotic translation initiation factor 4B)
- CTNNA1 (catenin alpha 1)
- ESYT2 (extended synaptotagmin 2)
- ABCA1 (ATP binding cassette subfamily A member 1)
- ARHGAP5 (Rho GTPase activating protein 5)
- LCOR (ligand dependent nuclear receptor corepressor)
- GPC6 (glypican 6)
- DIP2B (DIP2 acetate--CoA ligase B (putative))
- DSCAM (DS cell adhesion molecule)
- NPAS2 (neuronal PAS domain protein 2)
- SNTB1 (syntrophin beta 1)
- KIF1B (kinesin family member 1B)
- UBR4 (ubiquitin protein ligase E3 component n-recognin 4)
- ZFAND3 (zinc finger AN1-type containing 3)
- ARHGEF18 (Rho/Rac guanine nucleotide exchange factor 18)
- BNIP3 (BCL2 interacting protein 3)
- SBF2 (SET binding factor 2)
- ABTB3 (ankyrin repeat and BTB domain containing 3)

Decreased expression (100):
SERPINA1 MT2A IGF2 GAPDH IGFBP1 TIMP1 APOA2 FTL RPS6 SERPINE1 RPS19 RPS8 PABPC1 SERPINA3 RPS12 TPT1 RPL35A RPLP1 AHSG GPC3 FBF1 RPLP0 APOA1 TMSB10 RPL11
HSP90AA1 RPL37A CCL20 RPL23 RPL31 RPL12 RPL36 RPLP2 RPS5 RPS24 RPL9 APOE RPS13 RPS23 MARCKS RPL34 PTMA RPS27A AMBP RPL5 B2M RPS3 RPS29 RPL32 RPS25
HSP90AB1 RPL19 DDIT4 RPS21 HSPD1 RPS10 CPE S100A9 RPS14 MT1X RPS11 RACK1 CST3 RPL38 ATP5F1E TNFSF14 RPL7A LDHA IER3 PSMA7 SCD IFITM3 PKM ICAM1 ZFP36L1
PCBP2 ANKRD1 RPL10A RPL8 RPL27 GNAS IL32 NUCKS1 IFITM1 RPS16 PEBP1 YWHAB RPL27A CALR RAN HNRNPH1 ACTG1 RPS17 RPL15 RPL28 VDAC1 RPL26 TRIM26 RPL30 RPS4X
